Organism: Homo sapiens
Source: CM4AI KOLF21J CRISPRi Gene Perturbation Atlas, Harmonizome

Up-regulated genes (295):
AARD, ABCC9, ABCG1, ABCG5, ABRA, ABRAXAS2, ACAP3, ACKR3, ACRBP, ACSL1, ACTL8, ACTR10, ADAD2, ADRA2A, AGFG2, AGR2, AKAP14, ALOX15B, ANKFN1, ANTXR1, APCDD1, ARAP2, ARFIP2, ARL14EPL, ASIC4,
ATP2A1, ATP6V0D2, AVP, AXDND1, B3GNT3, BAAT, BATF2, BTNL2, BTNL8, C2CD4C, C2CD4D, C2orf81, C5orf46, C7orf33, C7orf78, CACNA2D4, CAPN6, CAPN9, CBFA2T3, CCDC121, CCDC88B, CCDC9B, CD19, CD247, CD8B,
CEBPA, CEBPD, CFP, CHP2, CIMIP2C, CKAP5, CLC, CLPSL2, CLTRN, CNDP1, COLGALT2, CRYGB, CRYL1, CST6, CXCL17, CXCL2, DIO2, DNAJC28, DRC3, DVL2, EDN1, EGLN1, EID3, ELFN1, EMC1,
EMILIN3, EPN3, ETNPPL, ETV3L, EVI2A, F11, F7, FAM107A, FAM13C, FAM181B, FBXO34, FBXO40, FGF20, FLI1, FLNC, FMR1NB, FNDC1, FNDC7, FOXP2, FRMPD1, FRMPD3, GABRB3, GCM2, GCNA, GCOM1,
GDPD3, GFRA1, GGACT, GJD3, GLYATL1B, GMPR, GNG11, GOLGA8H, GPATCH3, GPER1, GPR50, GRIN2C, GRK1, GUCY2D, GYPB, H2AC1, H2BC1, H2BC8, H4C12, HCN2, HEATR3, HLA-DOB, HYPK, IFFO2, IL19,
IMPDH1, IPO13, ISM2, ITGAM, ITLN2, IZUMO3, KCNJ13, KLHL32, KLK14, KRT222, LAMA3, LANCL3, LATS1, LBHD2, LDB3, LENEP, LIMS2, LOC122526780, LOC124903233, LOXL1, LPAR5, LRAT, LRRC34, LRRC61, LTBP2,
LYNX1, LYSMD1, MAN2B2, MAP3K19, MAPK15, MARCHF10, MARCOL, MFNG, MIXL1, MMP20, MX1, MYCT1, MYL11, MYO18A, MYORG, NACA2, NANOS3, NBPF20, NCAN, NLRP1, NLRP7, NOTCH2NLR, NOX3, NT5E, NTNG2,
OLFML3, OLIG1, OOSP1, OR10A2, OR6J1, OVCH1, P2RX7, PAIP1, PANO1, PCDHB12, PCDHGA12, PCDHGB3, PDC, PEA15, PFKFB1, PGA3, PGM5, PIERCE2, PILRA, PLGLB2, PP2D1, PPEF2, PPM1N, PRC1, PRKAG1,
PRR14, PRR15L, PRSS21, PRSS51, PTH2, PTX3, RAB41, RANBP3L, RAP1GAP2, RAPGEF3, RAPSN, RASAL3, RASGRF1, RASGRP1, RASGRP3, RASL10A, REN, RGPD3, RHBDF1, RHNO1, RICTOR, RIPPLY2, RND1, RNF145, RNF207,
RRH, RTKN2, SACK1D, SAXO5, SCRT2, SDR42E2, SDS, SERPINI2, SH3PXD2A, SLAMF1, SLC37A2, SLCO4C1, SLX1A, SMIM12, SNCB, SOWAHD, SP140, SPATA12, SPATA16, SPDYE6, SRXN1, STAB2, STK11IP, STK36, SULT1A2,
SVIP, SYT4, TAS2R30, TCF21, TGM2, TLE2, TMEM221, TMOD4, TMPPE, TNFRSF19, TNFRSF1B, TNFRSF6B, TNS2, TONSL, TRAFD1, TRPV3, TSNAXIP1, TTLL11, TUBA3D, TUBA8, TVP23B, UBE2L5, UBE2U, UFSP1, UNC45B,
UNC5CL, UNC80, VCX, VILL, WFDC10A, WSCD2, ZBTB40, ZCRB1, ZFP14, ZMYND15, ZNF222, ZNF236, ZNF343, ZNF469, ZNF528, ZNF572, ZNF672, ZNF792, ZNF98, ZSWIM3

Silenced gene: GBA1
